Organism: Homo sapiens
Source: Harmonizome dataset Carcinogenome Chemical Perturbation Carcinogenicity Signatures
Set type: small molecule perturbation
Association: gene-small molecule perturbation associations by differential expression of gene following small molecule perturbation
Measurement: gene expression by L1000 assay

Increased expression (144):
MYLK PNKP ABCC5 NOTCH1 CARMIL1 ATP11B CCDC92 GPER1 E2F2 IKBKE ADGRE5 ADRB2 ABHD4 MNAT1 RELB AMDHD2 INPP4B CASP2 KLHL21 ANO1 LAGE3 MINDY1 DCUN1D1 HERC6 HDGFL3
CXCL2 MOK CHMP6 EPHB2 CRTAP SYNE2 NR1H2 CEBPZ EPN2 DOCK1 NUDT9 LAG3 PPARG TTPA CEP85 BZW2 SLC27A3 TIAM1 DIPK1A VAV3 NFIL3 CGRRF1 KDM5A PEX11A PHLPP1
VAPB MTNR1A PFKL GATA3 TBL1XR1 BICRA IL26 PSG7 NUCB2 KIF13A ETAA1 ANKRA2 SQSTM1 KCNK1 LGALS14 IL21 IDE UGDH CCL16 CEP97 EAPP TBC1D17 SLC66A3 EPHB3 ABHD6
PIGZ ZIC4 HOXB13 GREB1L NRG2 PDZD7 TXNRD1 LONP2 LUZP4 SLC75A1 MEX3C GABRR2 IFNA6 ABCA4 SERF1A SCN10A AXIN1 LAMA4 ULBP1 GEMIN7 ZNF660-ZNF197 CILK1 GSTZ1 CNTLN TRPC4AP
MDM4 DDX5 KRTAP1-3 PGPEP1 PMM2 RGSL1 VGLL4 SIRT3 MYC DENND2D WIF1 FBN2 ZNF446 LOC122526780 SH2D3C STIMATE PCDHGA10 UGT2B17 YTHDC2 SPTBN5 EPHA3 STRA6 DMTF1 TAB1 IDUA
LZTR1 F2RL2 DAPK2 SELE RANBP17 RPA4 MID2 NPFF KATNIP UGT2B15 SUV39H1 MBIP LYN CABP5 COPZ2 TAS2R7 MADCAM1 POU3F4 PRH1-TAS2R14

Decreased expression (77):
DNM1L, RFC2, CCNB2, PEG10, CDC20, CCNB1, PLK1, THAP11, CCDC86, MRPS2, MAPK13, CASP7, POLR2I, KDM3A, FBXL12, STUB1, TUBB6, ITGAE, YTHDF1, TNFRSF21, DNAJA3, CNDP2, ZDHHC6, DHRS7, IARS2,
SLC7A5, LAP3, PPP2R3C, DSG2, C2CD5, ZW10, SLC25A13, GTPBP8, DUSP6, SUPV3L1, VAT1, LDHD, ABL1, TIMM9, NVL, TSPAN4, ACOT9, YARS2, TLCD3A, MPHOSPH6, YME1L1, CHMP4B, AKR7A2, ITFG1, TOR1A,
WASHC4, TRIB3, GALP, HACD3, TM9SF3, NGRN, EIF5, COG2, LIAS, PRDX4, UBE2C, FGFR4, INTS5, FIS1, HSD17B11, EMC8, LYPLA1, EIF3I, MRTO4, NT5DC2, EIF3CL, COA4, TRIAP1, EIF1B, GNAS,
P2RX5, TMEM248

Set: CRCGN014_HEPG2_24H:C03
tetrakis(hydroxymethyl)phosphonium sulfate 40.4 um perturbation at 24 h in HEPG2 (Carcinogenome)
